Organism: Homo sapiens
Source: Enrichr library Table Mining of CRISPR Studies
Set type: hits from tables of published CRISPR screens

Genes (13):
WNT1, WNT10A, WNT10B, WNT11, WNT16, WNT2, WNT3, WNT3A, WNT5A, WNT5B, WNT8B, WNT9A, WNT9B

Gene list: Templates sources situ cdna amplify, PMC4699909 (Table1)
Study: PMC4699909
